Organism: Homo sapiens
Source: Enrichr library RummaGEO DrugPerturbations 2025
Set type: genes differentially expressed after treatment with a drug or compound
Resource: https://rummageo.com/

Up-regulated or higher (512):
AASDH ABCA5 ABCA7 ABCB10 ABHD15 ABHD3 ABTB2 ACAP2 ACER3 ADAMTS17 ADCK5 ADRB2 AHI1 AHR AKR7A2 ALCAM AMOTL2 ANGEL1 ANGPTL6 ANKRD42 ANKRD49 ARAP2 ARHGAP28 ARHGAP39 ARIH1
ARL2BP ARRDC1 ARSA ASB16 ATF5 ATP2B1 ATP6V0D1 B3GAT3 BAIAP2 BBLN BEST1 BEX5 BMP1 BRD2 BTBD2 C19orf25 C1GALT1 C1orf226 C6orf47 CADM2 CAPN5 CAPRIN2 CASP9 CCDC148 CCDC85B
CCP110 CCPG1 CCS CDH24 CDIP1 CENPP CEP170B CEP192 CEP76 CHD1 CHMP1B CHST1 CHSY3 CHTOP CITED2 CLBA1 CLDN9 CLPTM1 CLSPN CLSTN2 CLTCL1 CLU CMTM4 CNNM3 CNNM4
CNOT4 COQ4 CPLANE1 CREG1 CRTAC1 CRY2 CRYBG3 CSRNP2 CTNS CUL9 CYP46A1 CYP7B1 DACT3 DCXR DEXI DGCR2 DGKQ DIPK2A DMRT2 DMTF1 DNAJB4 DNAJC1 DNAJC16 DNER DOCK5
DOP1B DRC10 DUSP18 EDA EGFL7 EIF4A3 ELOVL7 ENPP5 EPAS1 EPB41L5 EPHX1 EPM2AIP1 EPOR EPPK1 EPS15 EPS8 ERCC6 ESPN ESX1 ETV5 EVA1B EXOC8 EXOSC6 F8A2 F8A3
FAM107B FAM110B FAM111A FAM184A FAM217B FAM222A FAM89B FANCL FBXO3 FBXO41 FGFR3 FMR1 FOS FOXO1 FRMD5 FTH1 FTL FYN FZD8 GBA1 GCLC GDPD5 GLB1L2 GLG1 GLRX2
GP6 GPAA1 GPR155 GPS2 GRB14 GXYLT1 H1-0 H1-10 H2AC11 H2AC4 H2AC6 H2BC15 H2BC21 H2BC26 H2BC4 H2BC5 H4C15 HABP4 HAUS3 HERC5 HHAT HP1BP3 HPS5 HSPA12A HYCC1
IBA57 IER2 IER5 IFT88 IGSF11 IL18 IL1RAP IL6ST INA INAFM1 INAFM2 INPP5B INPP5F IPO13 IQCN IRF7 ITGA1 ITGA3 ITGB3 ITPR1 ITSN1 JAK1 JAK2 JMJD7 JUN
JUND KAT8 KCNC3 KCTD11 KCTD13 KCTD17 KIAA0319L KIAA0513 KIF13B KIF21A KITLG KLF4 KLHL15 KLHL22 KLHL28 LACC1 LAMA5 LHFPL6 LIPT1 LLGL2 LMTK1 LMTK2 LNPK LRCH4 LRP11
LRRC10B LRRC57 LSR LTA4H LYSET MACROD2 MAN2A1 MAN2B1 MANBA MAP1LC3B MAP3K14 MAP3K21 MAP3K9 MAVS MBOAT2 MCL1 MCRIP1 MED26 MED29 MEIOB METAP2 METRN MFSD11 MFSD12 MIDN
MIMS2 MINPP1 MISP MKNK1 MLH3 MMP15 MMP24 MMP24OS MORC4 MPHOSPH9 MPND MTFR1L MTM1 MTMR3 MYLIP MYO1D NAGK NDEL1 NDFIP1 NDST2 NDUFV3 NEK9 NEO1 NEU3 NFYA
NIN NIT1 NMRK1 NMT2 NOCT NOS1AP NT5C2 NT5DC3 NUDT4 NUTM2E NXF1 OCEL1 OGA OPN3 OS9 OSBPL6 OSMR OTUD7A P3H1 P4HA1 PAG1 PDE4DIP PDPK1 PHKG2 PIAS1
PIGH PIGM PIGQ PIGX PIM2 PITHD1 PITPNC1 PLCD3 PLCG2 PLPP1 PLPP5 PNMA2 PNPLA2 PNPLA8 POLE POU3F1 PPDPF PPM1D PPP1R12C PPP1R13B PPP1R15B PPP2R5A PPP3CA PRG2 PRKD2
PRNP PSEN1 PTPN23 PTPN6 PTTG1IP PYGB PYGL RAB11FIP2 RAB11FIP4 RABGAP1 RABIF RADX RALGAPB RAPGEF2 RASEF RCBTB2 RDH10 REEP6 RELL1 RETREG3 RETSAT RIPK1 RMC1 RNASEH2A RNASET2
RNF103 RNF121 RNF123 RNF141 RNF19A RNF19B RNF216 ROPN1L RPS6KA2 RRAS2 RRM2B RYBP SARAF SBF1 SCAND1 SCN3B SCN9A SDR39U1 SECISBP2L SEL1L3 SENP2 SERPINE2 SERTAD1 SESN3 SFI1
SGMS2 SHOC2 SIRT1 SKAP2 SLC12A4 SLC22A23 SLC22A5 SLC25A21 SLC2A13 SLC35E3 SLC38A2 SLC41A1 SLC49A4 SLC60A2 SLC66A3 SLF2 SLIT2 SMAD4 SMC6 SMCHD1 SMPD3 SNX18 SNX29 SPATA13 SPATA2L
SPECC1 SPECC1L SPINK8 SPIRE1 SPRED1 SPTAN1 SRGAP2 STAT2 STK32C STOX1 STRADA STRIP1 STX12 STX3 STX7 STXBP1 STXBP3 SURF1 SYNJ1 SYNJ2 SYP TAF10 TAF3 TANGO2 TARS3
TAX1BP3 TBC1D16 TBC1D20 TBC1D2B TBC1D8 TBX19 TCTA TEAD1 TENT4B TENT5C TEP1 TEX2 TFPI2 TGFBR3 THAP8 THSD4 TINAGL1 TINF2 TJP1 TLL2 TMED5 TMEM132B TMEM175 TMEM242 TMEM38B
TMEM47 TMTC2 TNFRSF11A TNFRSF19 TNFSF4 TNRC6C TOGARAM1 TOR1AIP1 TOR1B TRIM36 TRPC1 TRPM4 TSC22D2 TSGA10 TSPAN3 TTC7A TUBGCP6 TUFT1 TUG1 TXNL4B TYW1B UACA UBN1 UGGT2 UNC79
USP20 USP53 VMAC VPS16 VPS33B VSIG10 VSIR VWA5B2 WASHC4 WASL WDR47 WDR97 WHAMM WTIP XPA ZC2HC1A ZC3H10 ZC3H8 ZCCHC2 ZDHHC11B ZDHHC7 ZFYVE1 ZKSCAN2 ZMYM5 ZNF280C
ZNF367 ZNF445 ZNF451 ZNF620 ZNF654 ZNF697 ZNF79 ZNF800 ZNF852 ZRANB1 ZSWIM6 ZSWIM8

Down-regulated or lower (1337):
AADAT, AAR2, AARD, AARS2, ABCA13, ABO, ABT1, ACP6, ACSS3, ACTA2, ACTG2, ACTMAP, ACTR3, ACY1, ADA, ADAM12, ADAM19, ADAMTS1, ADAMTS10, ADAMTS16, ADAMTS7, ADAT2, ADCY2, ADCY7, ADCYAP1R1,
ADD2, ADGRE2, ADGRG1, ADGRL3, ADHFE1, ADORA2B, ADPRH, ADPRHL1, AEBP2, AFG1L, AGAP2, AGBL5, AGPAT3, AIFM2, AIMP1, AK2, AK4, AK5, AK8, AKIP1, AKT3, ALDH1A1, ALDH1B1, ALG8, ALKBH3,
ALKBH4, ALKBH6, ALKBH8, ALOX15, ALPL, AMDHD1, AMER1, AMPD2, AMPD3, AMZ2, ANK1, ANKRD13B, ANP32A, ANTXR1, ANXA3, ANXA6, AP1S1, AP4B1, APBA2, APH1A, APOL2, APOL6, AQP5, ARFGAP2, ARHGAP18,
ARHGAP24, ARHGAP31, ARHGDIB, ARHGEF10L, ARHGEF19, ARHGEF25, ARK2C, ARL9, ARMC6, ARPIN-AP3S2, ARRB1, ARSJ, ART3, ARTN, ASB9, ASCL2, ASIC1, ASPNAT, ASPSCR1, ATE1, ATF6B, ATG9A, ATL2, ATN1, ATP10A,
ATP11C, ATP2C1, ATP6V1E2, ATP8A2, ATP8B3, ATP9B, AZIN2, B3GNT7, B4GALNT1, B4GALNT4, B4GALT2, BABAM2, BATF3, BBOF1, BCL11A, BCL2L13, BCL3, BCL9, BEGAIN, BEND3, BEND4, BFSP1, BIN1, BIN2, BIRC2,
BMP5, BNIP1, BPNT1, BRINP2, BRIX1, BRSK1, BRSK2, BTBD3, BTF3L4, BTN2A1, BTN3A1, BTN3A2, BTNL9, BUD13, C10orf88, C16orf95, C17orf75, C19orf12, C19orf44, C1D, C1orf159, C1orf21, C1QTNF1, C1QTNF6, C1S,
C3orf18, C5orf15, C5orf46, C9orf40, CAB39L, CACNB3, CALB2, CALCB, CALD1, CALHM6, CALML5, CAMKK1, CARD8, CARM1, CARMIL2, CASKIN2, CAV1, CAVIN3, CC2D1A, CC2D2A, CCDC102A, CCDC106, CCDC107, CCDC136, CCDC191,
CCDC28B, CCDC43, CCDC51, CCDC59, CCDC71L, CCDC9B, CCL2, CCL28, CCNJL, CCNP, CD109, CD180, CD276, CD300H, CD69, CDC23, CDH19, CDIN1, CDK15, CDKAL1, CDKN1B, CDKN1C, CDKN2C, CEACAM1, CELF2,
CEP126, CEP170, CEP20, CEP41, CES3, CFAP97, CFH, CFLAR, CGB5, CHCHD5, CHCHD6, CHD3, CHD6, CHIC1, CHODL, CHRM4, CHRNB1, CHURC1-FNTB, CIAO2A, CIAO3, CIB2, CILK1, CKMT1A, CLASP1, CLDN8,
CLEC12B, CLIC1, CLINT1, CLIP4, CLMN, CLPP, CLPSL1, CLSTN3, CMPK1, CNDP2, CNTROB, COA6, COA7, COBL, COBLL1, COIL, COL27A1, COL5A2, COL8A1, COMMD7, COMMD9, COMT, COPS5, COPS7B, COPZ1,
COQ3, COX10, COX7A2L, CPLX1, CPPED1, CRABP2, CRACR2B, CRAT, CRYAB, CRYZ, CSDE1, CSF2, CSPG4, CTPS2, CTSZ, CTTN, CUEDC2, CUL4A, CUL5, CWC15, CWC22, CWC27, CX3CL1, CXCL1, CXCL11,
CXorf49B, CXXC4, CYB561, CYP27C1, CYP4X1, CYTH1, DAB2, DAGLA, DAZAP2, DBN1, DBNDD1, DCAF15, DCAF5, DCTD, DCTN2, DCTN4, DDAH2, DDX1, DDX20, DDX39A, DDX54, DDX60, DEDD, DEF6, DENND1B,
DEPP1, DERL1, DESI2, DFFB, DHX35, DHX58, DIDO1, DISC1, DLAT, DLX4, DMAC1, DMAP1, DMD, DMRTA2, DMTN, DNAAF5, DNAH2, DNAJB12, DNAJC17, DNAJC19, DNAJC22, DNAJC27, DNAJC7, DNM3, DNMT3A,
DNPH1, DOCK10, DOK7, DPAGT1, DPEP2, DPH3, DPH6, DPP8, DRAM1, DTD1, DTWD1, DTX3, DUS4L, DUSP16, DUSP9, DXO, DYNC1I1, DYNLT3, DYRK4, ECHDC1, ECM1, ECPAS, ECSIT, EEF1AKMT2, EFCAB7,
EFNA2, EFNA3, EFS, EGF, EHBP1L1, EHF, ELFN2, ELL2, ELMO3, ELMOD3, ELOVL6, EML3, EMSY, ENG, ENTPD6, ENTREP3, EOGT, EPB41L1, EPB41L2, EPB41L4B, EPHB6, EPN2, EPOP, EPRS1, EPS8L1,
ERCC8, ERGIC1, ERGIC2, ERVMER34-1, ESD, ESRP1, ETV6, EXD2, EXOSC10, EYA4, F12, FAAP20, FAIM, FAM131C, FAM168A, FAM171A1, FAM204A, FAM216A, FAM241B, FAM50B, FAR2, FASTKD3, FBLIM1, FBN3, FBXO2,
FBXO4, FCF1, FCHSD2, FDX2, FERRY3, FGD3, FGF13, FGF19, FGF21, FGFBP1, FIBCD1, FIGN, FKBP10, FKBP8, FKTN, FMC1-LUC7L2, FMNL1, FOLH1, FOXF2, FOXJ2, FSD1, FST, FUNDC1, FURIN, FUT1,
FUT2, FUT3, FXYD6-FXYD2, FZD2, GABRD, GALC, GALP, GAR1, GAS2L3, GATB, GDNF, GFM2, GIN1, GIPC3, GKN1, GMEB1, GMFB, GMPR2, GNA15, GOLGA7B, GOLT1B, GOSR1, GPBP1, GPN1, GPR132,
GPR137, GPR162, GPR17, GPR27, GPR87, GPRC5C, GPRIN1, GPX2, GPX8, GRAMD4, GRAP2, GRIK4, GRIN2D, GRPEL2, GSAP, GSTM4, GSTO2, GTF2IRD1, GTF3C3, GTF3C6, GTPBP10, GUCY1A1, HACL2, HAPLN3, HAX1,
HBQ1, HDAC1, HDAC7, HDGF, HDGFL2, HEBP2, HEXIM2, HEY1, HHEX, HHIPL2, HIKESHI, HINT3, HIP1, HIP1R, HLA-DPA1, HLA-DRB3, HLCS, HLF, HMX3, HNMT, HNRNPD, HOMER3, HORMAD1, HOXA11, HOXB7,
HOXC8, HOXC9, HS6ST2, HSD17B6, HSD3B7, HSF2BP, HSH2D, HSPB2, ICAM5, IDH3B, IDH3G, IFI27L2, IFITM3, IFNL1, IFT46, IGDCC4, IGF2, IGF2BP1, IKBKE, IKZF2, IL15, IL1RAPL2, IL22RA2, IL27, IL27RA,
IL32, IL4I1, IL4R, IL7R, INO80, INPP4B, INPP5J, INPPL1, INTS14, IRAK1, IRF2BPL, IRX3, IRX4, ISG20, ISLR, ISY1-RAB43, ITGA9, ITPA, ITPKB, JADE2, JAGN1, JPH2, KAT14, KAT2A, KAT5,
KATNAL1, KAZALD1, KBTBD11, KCNH2, KCNK2, KCNK6, KCNK9, KCNN4, KCNQ4, KCTD15, KDF1, KIAA1210, KIF2A, KIF3C, KLF9, KLHDC7B, KLHDC8B, KLHL17, KLHL34, KLK1, KLK8, KMO, KMT5B, KREMEN2, KRR1,
KRT23, KRT6B, KRT86, KXD1, L3MBTL2, L3MBTL4, LAD1, LAPTM5, LARP1, LARP7, LARS1, LCK, LCORL, LDLRAD3, LDLRAD4, LGALS1, LGALSL, LGR5, LIF, LIMD2, LIN9, LINGO1, LLGL1, LMCD1, LNX1,
LOC102724560, LOX, LPAR6, LPGAT1, LRFN1, LRFN4, LRP12, LRP5, LRRC40, LRRC41, LRRC4B, LRSAM1, LSM5, LSM7, LTB, LTBP3, LTBP4, LTBR, LY6G5C, LYSMD1, LZIC, LZTR1, LZTS2, MACC1, MACROH2A2,
MAGOHB, MAIP1, MALL, MAMDC2, MAMSTR, MANEA, MAP3K10, MAP3K12, MAP4K5, MAPK13, MAPK3, MAPK8IP1, MAPKAPK3, MARCHF9, MARCKS, MARCO, MATK, MB, MCPH1, MCRIP2, MCRS1, MDFI, MDFIC, MDGA2, MDH1B,
MEAK7, MED12, MED22, MED24, MED30, MED6, MEIS3, METAP1D, METTL18, METTL21A, METTL5, MEX3A, MFAP2, MFSD1, MGAT5B, MGST2, MIA3, MICOS13, MIIP, MINDY1, MINDY4, MISO1, MIX23, MKKS, MKS1,
MKX, MLKL, MLLT10, MLXIPL, MMACHC, MMADHC, MMP14, MMP25, MMP7, MMS19, MN1, MNX1, MOCOS, MOGAT3, MORN4, MPP3, MREG, MRGBP, MRPL11, MRPL15, MRPL23, MRPL3, MRPL30, MRPL34, MRPL43,
MRPL51, MRPL9, MRPS10, MRPS18B, MRPS18C, MRPS27, MRPS30, MRPS5, MSANTD3, MSI1, MSI2, MSL1, MSRB3, MTA3, MTBP, MTHFD1L, MTMR11, MTMR2, MTMR4, MTMR6, MTO1, MTPAP, MTREX, MTX2, MTX3,
MUC5B, MVB12A, MVB12B, MYL6B, MYL9, MYLK, MYO5C, MYO7A, MYPN, MYRF, MYT1L, MZT1, MZT2A, MZT2B, NAA20, NAA35, NAALADL2, NABP2, NAGPA, NANOS3, NCAPG, NCKAP1, NCOA3, NCS1, NDRG2,
NDRG3, NDST1, NDUFA5, NDUFA9, NDUFB4, NDUFC1, NDUFS1, NDUFS2, NECAB1, NEK3, NEK6, NEK7, NES, NFAM1, NFATC4, NFIX, NID1, NINJ2, NIPSNAP3A, NKX3-2, NLGN4X, NLRX1, NME6, NMNAT2, NNT,
NOL10, NOL4L, NOTUM, NPAS3, NPEPL1, NPM3, NPR1, NPRL3, NR2F2, NRL, NRP1, NRP2, NSMAF, NSMCE1, NSUN3, NTPCR, NUBPL, NUDT17, NUDT21, NUDT3, NUDT8, NWD1, NYAP1, NYNRIN, OBP2B,
OCIAD2, OLR1, OMA1, OR1F1, OTUB2, OTX1, OVCA2, OXCT1, P2RX5, P3H4, PAAF1, PACSIN1, PADI1, PADI3, PALB2, PALM, PALM2AKAP2, PAMR1, PARP10, PARP8, PARP9, PAX6, PAX9, PBX2, PCBD1,
PCBP4, PCDH11X, PCDH8, PCDHGB3, PCDHGC3, PCGF1, PCK2, PCOLCE, PCTP, PDCD2L, PDHA1, PDS5A, PEF1, PEG10, PEMT, PER2, PEX26, PFDN2, PFDN4, PFN2, PGAP2, PGGT1B, PGLS, PHF11, PHF14,
PHF19, PHF23, PIANP, PIGB, PIGBOS1, PIGK, PIR, PKMYT1, PLA2G7, PLAAT2, PLAC1, PLAT, PLCB2, PLEKHA2, PLEKHG2, PLEKHG4B, PLEKHS1, PLOD3, PLPP2, PLSCR3, PM20D1, PNKD, PNPT1, PODXL2, POLR1H,
PON2, POPDC3, POU2F3, POU5F1, PPARGC1B, PPFIA3, PPID, PPIL3, PPIL4, PPM1M, PPM1N, PPP1R1B, PPP2R1A, PPP4R1, PRAC2, PRAME, PRDM10, PRDM11, PRDM16, PRDX2, PRELID3B, PRELP, PRKAB2, PROM1, PRORP,
PRPH2, PRPSAP2, PRRT1, PRRX2, PRSS12, PRSS56, PSMB8, PSME3IP1, PSMG2, PSORS1C2, PSTPIP2, PTPRC, PTPRE, PTPRR, PTS, PUM3, PYCR1, QNG1, QRFPR, QSER1, QTGAL, QTRT1, QTRT2, RAB29, RABAC1,
RABGGTA, RAD21, RAI14, RANGRF, RAPGEF5, RASD2, RASGEF1A, RASSF2, RASSF3, RBBP8NL, RBM22, RBM24, RBM33, RBM7, RBMS3, RBMXL1, RBP7, RBSN, RCHY1, RDH16, RERG, RFTN1, RGL2, RGPD1, RGS11,
RGS14, RGS19, RGS20, RHBDL2, RHOJ, RHOQ, RHOT1, RHOU, RILPL2, RIMS2, RIMS3, RIN3, RIOX2, RMP64, RNASE1, RNASEH2B, RNF214, RNF44, RNLS, ROBO4, ROM1, ROS1, RPAP1, RPL7L1, RPRD1B,
RPS10-NUDT3, RPS19BP1, RPS6KL1, RPUSD3, RREB1, RRP15, RSL24D1, RTKN, RTN2, RTN4RL2, S100A2, S100A3, S100A4, S100A9, S1PR2, SACK1B, SACK1F, SALL2, SAMD10, SASS6, SBNO2, SCAMP5, SCNN1B, SCNN1G, SCO2,
SEC14L4, SEC22C, SEC24A, SEC62, SEMA4A, SEMA4C, SEMA6B, SENP1, SENP3, SENP6, SEPHS1, SEPTIN5, SEPTIN6, SERPINB3, SERPINB6, SFXN2, SFXN4, SGCE, SGPL1, SGSM2, SH2B3, SHFL, SHISA5, SHISA9, SHISAL1,
SHKBP1, SHLD1, SHROOM4, SIM1, SINHCAF, SIRPA, SKIC3, SLC10A7, SLC12A8, SLC16A13, SLC16A14, SLC16A9, SLC18B1, SLC19A1, SLC1A3, SLC20A2, SLC24A4, SLC25A29, SLC25A38, SLC25A43, SLC2A10, SLC2A12, SLC2A6, SLC35D4, SLC37A1,
SLC38A7, SLC43A2, SLC4A1AP, SLC5A6, SLC61A1, SLC6A11, SLC6A9, SLC7A6, SLC7A8, SLCO4A1, SMAGP, SMARCAD1, SMARCAL1, SMARCB1, SMARCE1, SMIM11, SMIM15, SMIM44, SMOX, SMYD5, SNUPN, SNX16, SOCS2, SORBS2, SORBS3,
SORD, SOX6, SP100, SPACA9, SPAM1, SPART, SPCS2, SPG21, SPOCD1, SPTBN4, SRC, SREK1IP1, SRI, SRP72, SRPX, SRR, SSBP4, ST3GAL2, ST6GAL1, ST6GALNAC1, ST6GALNAC4, ST6GALNAC5, ST6GALNAC6, ST8SIA1, STAG2,
STAP2, STARD10, STAT6, STOML2, STX2, SUDS3, SUN2, SUPV3L1, SVOPL, SYT14, TAB3, TACO1, TACR1, TADA3, TAF1C, TAFAZZIN, TAPBP, TATDN3, TBC1D30, TBKBP1, TBL1XR1, TBX6, TCERG1, TCF12, TCF20,
TCF7, TCF7L1, TCF7L2, TCHP, TCIM, TCN2, TDRD3, TEAD2, TESMIN, TFB2M, TFG, TFPT, TFR2, TGFBRAP1, TGIF2, TGIF2-RAB5IF, THBS3, THRA, THSD7B, THTPA, THUMPD1, TIMM10, TIMM21, TIPE1, TLE5,
TLE6, TLR1, TLR6, TLX1, TLX2, TLX3, TM4SF1, TM4SF18, TM9SF1, TMCO4, TMEM100, TMEM101, TMEM102, TMEM109, TMEM120A, TMEM121, TMEM126A, TMEM126B, TMEM156, TMEM161A, TMEM167B, TMEM184A, TMEM218, TMEM219, TMEM231,
TMEM237, TMEM268, TMEM45A, TMEM9, TMEM92, TMEM94, TMPRSS4, TMX3, TNFRSF18, TNFSF13, TNFSF15, TNNI2, TNPO2, TNS3, TOGARAM2, TOM1L1, TOP6BL, TOX, TP53I11, TP63, TPCN2, TRABD, TRAF3IP2, TRAF3IP3, TRAF5,
TRDMT1, TRERF1, TRIB3, TRIM14, TRIM38, TRIM46, TRIM5, TRIM7, TRIML2, TRIP11, TRIP6, TRIT1, TRMT10A, TRMT2B, TRMT5, TRNAU1AP, TRPS1, TRPV6, TRUB1, TSC22D3, TSHZ3, TSKU, TSPAN15, TSPAN18, TSPAN6,
TSPO, TSPOAP1, TSR2, TSSC4, TTC22, TTC39A, TTYH1, TUBB2B, TUBB4A, TVP23B, TXN2, TXNRD2, TYRO3, TYW3, UBAC2, UBASH3A, UBE2H, UBE2L6, UBE2Q1, UBE3B, UFC1, UFSP2, UNC13D, UNC5CL, UPRT,
UQCC1, UQCC6, UROD, USF2, USP2, USP25, USP30, UTP18, VAMP4, VARS1, VAV3, VAX1, VEGFB, VGLL1, VIRMA, VPS33A, VPS35L, VPS37D, VPS45, VPS50, VPS52, VPS54, VXN, WARS2, WDR12,
WDR25, WDR54, WIZ, WNT1, WNT5A, WNT5B, XK, XTBD1, YARS1, YIF1A, YIPF4, ZBED1, ZBTB12, ZBTB2, ZBTB38, ZBTB4, ZBTB47, ZBTB6, ZC3H7A, ZC3HC1, ZC4H2, ZCCHC4, ZCRB1, ZCWPW1, ZDHHC2,
ZFP37, ZFP57, ZFP64, ZFTA, ZHX2, ZIC5, ZMYND8, ZNF148, ZNF202, ZNF219, ZNF22, ZNF24, ZNF25, ZNF32, ZNF335, ZNF343, ZNF346, ZNF354C, ZNF37A, ZNF391, ZNF414, ZNF432, ZNF444, ZNF484, ZNF512B,
ZNF532, ZNF593, ZNF605, ZNF608, ZNF613, ZNF618, ZNF689, ZNF710, ZNF821, ZNF827, ZNF839, ZNHIT6

Set: GSE82032 3 V 2 TRAMETINIB HUMAN
Study: GSE82032
